SLC1A6
Homo sapiens, Harmonizome dataset LINCS L1000 CMAP CRISPR Knockout Consensus Signatures

solute carrier family 1 (high affinity aspartate/glutamate transporter), member 6.  (NCBI Entrez Gene Database, 6511)

Link: https://ncbi.nlm.nih.gov/gene/6511
Set type: gene perturbation
Association: gene-gene associations by differential expression of gene A following perturbation of gene B
Measurement: gene expression by L1000 assay

Increased expression (249):
RPS4Y1, PUF60, ASRGL1, EPCAM, PEG3, OLFM4, SFRP4, SPARC, RGCC, HPRT1, CXCL12, FCGBP, FABP1, EEF1D, AZGP1, PDE4B, SLC4A4, SRSF6, LGALS4, FAM171A1, SI, PLP1, ACTA2, SKIC8, CLCA1,
LGALS13, ADD3, BPHL, PLK1, DKK3, ANXA6, U2AF1, STK10, VNN1, PROM1, CDC42, GMDS, EREG, CDH1, FAR2, MUC2, GRB14, DLK1, CLEC11A, OGN, IFITM1, LSM5, H1-10, SLC1A1, DMTF1,
H2AX, PCNA, ECI2, IFITM3, SUCLG2, KLF6, MAP2K6, ASH2L, TFDP1, DNTT, CAPZB, CDH3, IFITM2, SCGB1D2, UNG, PADI2, SLC3A1, ADA, MTMR11, PDLIM3, OXA1L, CD200, SET, ACP6, CPSF1,
TSPAN7, TAC1, DHFR, DCPS, CILP, THYN1, BSPRY, SLC26A3, RARRES1, USP14, SCGB2A1, ALDH1A3, LGR4, ACKR3, SIVA1, PLEKHB1, AOC1, DDHD2, SRPX, THBS2, UBR7, OAT, CPE, GRAMD1C, GALNT6,
ABCA8, PLPBP, SELENOW, PRUNE2, NDP, IQGAP2, CCNB2, IARS2, KRT20, YWHAB, PLLP, PBLD, RUNDC3B, S100B, CYB561, FTO, UGT2B28, IDH2, UGT2A3, ASPN, RBBP8, RNF167, MCM4, GOLGA8H, ADAMDEC1,
AZIN1, SPINT2, BAD, YWHAZ, SLC5A6, SNHG32, CHEK1, NRIP3, ARCN1, ERBB4, BAALC, HMGA1, PRR7, SRSF7, ILF2, SORL1, OPHN1, NDN, C2CD5, NQO2, F2RL1, PRKDC, COL3A1, ARHGAP32, COMP,
ARHGAP15, SYK, C1orf115, MGP, OAZ1, CLDN8, CD1E, NEDD9, TUBB2A, DCXR, PRTN3, P4HB, RNASEH2A, CDCA3, ELANE, SLC25A6, NEIL3, PSMB8, PRKCA, PPP2R5C, RPS25, SCGB2A2, ZNF204P, IL17RB, CAMTA1,
ACE2, PMEPA1, PRMT1, FGF9, KCTD12, MEP1A, RUFY3, APEX1, ACTB, IGF1, IFRD2, VILL, HLA-B, BOP1, SPARCL1, VANGL1, ARFGAP3, CRIP1, KIFC1, MMP7, SRSF3, CYC1, LGALS1, TUBA1A, PCLAF,
TCEAL2, P2RX4, HEPH, BCLAF1, PCK1, NR1I2, RPS14P3, DLST, ASF1B, HAUS4, RPS6KA1, SMCO4, C1QBP, EPHB4, CD164, TMEM255A, CHP2, FUS, SPINK4, GIPC2, OIP5, GOLGA8A, ATP1A1, H1-0, AKAP1,
AK4, BRD2, SLC39A4, TNFAIP8, ZW10, BZW1, RNASE2, EIF3F, HNRNPK, HNRNPL, PTGDS, ISL1, CRLF1, NUSAP1, TMED9, PPP1CC, TRMT5, BCAT1, HOMER3, TMEM38B, LMNB2, LMNB1, UGT2B17, EFHD1

Decreased expression (249):
MAGEA3 S100A8 S100A9 HSPA1A KRT17 MAGEA12 ZNF185 MAGEA1 SLC2A1 CD9 SPRR3 XIC SLPI S100P SPRR2B TRIM29 RND3 LEF1 KRT13 SLC30A1 ASS1 PERP CD55 SLC19A2 TIMM9
SSX1 IL1RN S100A12 KRT16 HSPB8 PPP1R3C AQP3 TPD52L1 BLVRB KLK11 FXYD3 GPRC5A STK26 NPY1R CAMSAP2 SPRR1B CYB5R1 CSRP2 PPL KRT6A CYP4B1 BASP1 C1QB HK2 TGM2
TBX2 KRT14 H2BC12 SEC14L1 SPRR1A CD163 ADM HSPA6 CRISP3 PPBP PLTP UPK1B FN1 DSG3 TACSTD2 LYPD3 GADD45A S100A2 TBC1D9 PSCA FCGR3B LY96 LAMA5 LOC105375355 RIT1
KEAP1 DHRS2 TFPI2 PLXNB2 DYNLL1 GNG11 CHAC1 RHOB ASXL2 SPR CRNN CHIC2 MAST4 SCEL DOCK9 KRT6B ACSL1 KLK10 RRAGD TENT5A NIBAN1 SIK1 MET FGFR3 DUSP5
SPP1 PLEKHM1 HOPX KRT5 SLC38A1 FGG H2BC5 CSTA HSPB1 TGM1 STC1 TUT7 SERPINB2 TP63 DUSP7 NFE2 DNAJA3 LRP8 H2AC6 CA12 TMEM176B PAX5 PDGFC GDPD3 CRCT1
PLXND1 RAB9A C4BPA HBD GPNMB FPR1 IGF1R FIS1 MUC5B HMGN3 RHCG SPINK5 AIM2 PF4 TNS3 PFKM TNFRSF21 TGM3 FGA BEX3 ALAS2 H2BC9 BCAT2 HSD17B11 PLBD1
C1QA GAREM1 RABGAP1L SOCS1 H1-2 CLGN TMPRSS11D CLCA2 HP CHI3L1 JUP TVP23B SMG7 TPSAB1 CXCL10 SFN RNASE1 GARS1 P4HTM CTBS MITF ACBD3 RAB5B PSMF1 CTSL
PIK3CA CXCL13 CLCN3 STC2 SLC2A6 NPL HOXC10 SERPINB3 OSBPL10 VTN FOLR1 BCL2L1 SERPING1 GALNT14 MAFB UBQLN2 CLIC3 IVL MAGEA10 ZNF586 SHC1 S100A7 SMARCC2 MBOAT7 ATP6V1D
MXI1 SYT1 ADIPOR1 PTPRK CHRM3 WDR45 IER5 CALML3 DDIT3 SHROOM2 MLLT11 GLUL ATP7A PRAME NOAZFP GBA1LP TSPAN4 ZNF148 HSPA2 KDM5A IGFBP4 SIL1 GSPT1 ACP5 SUSD4
HMGCS2 NOTCH2 DUOX1 SNX11 NEAT1 FLRT3 ZNF395 PFN2 KLF5 HMOX1 COMT CALCOCO1 TAX1BP3 TM4SF1 ATF3 ZMPSTE24 NPAS2 RGL1 MAGEA4 TMPRSS11E SEMA3F DDR2 TNFRSF10B GSPT2
